AM-095
Homo sapiens, Enrichr library LINCS L1000 Chem Pert Consensus Sigs

Set type: genes differentially expressed after treatment with a drug or compound
Resource: https://maayanlab.cloud/sigcom-lincs/#/Download

Up-regulated or higher (246):
GALE, TBX3, NRP1, ECI2, ITGAE, P2RX5, GAR1, HOXC6, MGLL, RETREG1, DSTN, FBLN5, ARHGEF10, DUSP10, GALC, CALD1, MAPKAPK2, MAGEB2, IL13RA2, SORBS2, TMEM176B, AKTIP, FAM114A1, HERPUD1, MCL1,
AIDA, DCLK1, MPO, TRIB3, PPP1R14B, TMEM100, ANXA10, PPP3CA, PRR15L, MID1, CAMSAP2, CAP2, DUSP5, KIF1A, CTBP2, TIMM22, QPCT, MACF1, ALOX5AP, RAD23B, CYFIP2, CA12, ADM, EDEM1, LONP2,
ZNF586, KRT8, C1QBP, FCN3, MLLT11, SEMA5A, PRRX1, DAXX, MSRB2, CREB1, CACNA2D2, PTPRC, ADI1, SPOCK2, TIMM13, MAOB, MAGEA12, GRB7, HEBP1, UGDH, CDC42, BHLHE41, FPR3, NETO2, CCDC47,
MYH10, CXCL13, TNIP1, FKBP4, CHN1, ABLIM1, MRPL24, PARP2, HSPA5, ARNT2, CXCL5, DSE, RAI14, VIM, FBN2, HLA-DQA1, SIK1, PCNA, NT5E, YME1L1, NXN, CTSC, WTAP, TCP1, PGGHG,
ZDHHC11, GPM6A, CKS2, KCNS3, PRAME, CAMK2N1, C3, KLF6, MAN1C1, NMU, BPHL, BEX4, ASPH, TMEM176A, WASF1, MXRA5, PLK2, LIMCH1, ASAP2, TTC28, CAST, REXO2, FARSA, HSPA2, FAM13A,
SCEL, PLEKHJ1, FCER1A, GALNT14, POMZP3, SELL, CSGALNACT1, OSBPL3, S100A12, TFPI, MET, MYO6, PBK, FIS1, CRK, FGFR2, KRT7, WNT5A, HK1, SLC39A8, PALLD, TRAM1, ARMCX2, MYLK, ADSL,
TRAPPC3, NOX4, GATM, HEBP2, GPX3, SORL1, GPX1, RAB11FIP2, RAB38, KAZN, DYRK3, PFDN6, UGCG, NNMT, BICD2, GPRC5A, ADAMTS1, MORC4, CXCL10, TNFRSF21, CXCL9, HSPA4, EHD3, SKAP2, TDO2,
MAP3K5, ST6GALNAC5, JCHAIN, RND3, VSIG4, PLAAT3, MYCL, MAP7, RUNX1, LSM5, CXCR4, ZC3HAV1, DIRAS3, F13A1, DENND1B, RUNX1T1, CNPY3, EMX2, GREM1, CD53, CIAPIN1, PON3, FOXF2, SDC1, TFPI2,
VAMP8, CYB5A, RANBP9, RCHY1, DERA, LOXL2, AXL, STAM, RPIA, CAPNS1, AKR7A3, ZNF91, SLC1A1, NDUFAF3, PDGFC, SGCB, TCL1A, FAS, SRPX, FLRT3, CD163, ZNF329, CXCL14, CCL2, UTP18,
HACD3, COTL1, SH3BP4, TM7SF3, ARHGAP29, MIF, TOX3, ZNF551, AOX1, CCNE1, CHEK2, BLNK, DST, AKAP12, TULP4, IRF4, MTCL1, CH25H, DAB2, LTF, AUTS2

Down-regulated or lower (248):
ABCC4 ABCC5 ACSL5 ADGRG2 ADORA2B AGR2 AGT AKR1B10 AKR1C1 AKR1C2 AKR1C3 ALB AMBP ANO1 ANPEP ANXA2 AOPEP APOA2 APOB APOBEC3A APOC1 APOD APOE ARGLU1 ARHGAP26
ARHGDIB ASPN ATF2 ATP1A1 ATP1B3 BACE2 BEX1 BPIFA1 BST2 C2CD5 C5 CALB1 CARD10 CASP7 CCL20 CCL4 CCL5 CCN2 CD52 CD8A CDC42EP4 CDKN1B CEACAM1 CEP192 CES1
CHI3L1 CKB CLEC11A CNN1 COL11A1 COL14A1 COL3A1 COL4A5 COL4A6 COQ8A CP CSRP1 CST1 CST7 CTSD CX3CR1 CYP1B1 CYTL1 DHDDS DLG5 DLK1 DLX2 DNAJB6 DRC9 DUOX2
DUSP2 DYNC1I2 E2F2 EBP EFR3A EGR2 EIF5B ELF3 ELN ELOVL5 EMC2 EPHX1 FABP1 FABP4 FASTKD5 FAXDC2 FGA FGB FGG FGL1 FNBP1 FNTA FZD6 GABRP GAS1
GLG1 GLS GNAI1 GOLGA8A GPX2 GUSB HAT1 HES1 HLA-DPB1 HMGB2 HMGB3 HNMT HP HPGD HSPA1A HSPA6 ID4 IFI30 IFITM1 IL17RB IQGAP2 ISLR ISYNA1 ITGAV JAG1
KCNE4 KDSR KLHL21 KLHL9 KRAS KRT14 KRT17 KRT5 LAPTM4B LGALS3 LGR4 LGR5 LMOD1 LPL LY6D LYN MAN2A1 MARCKS MAST2 MATN2 MEIS1 MEST METRN MFGE8 MGP
MICALL2 MMP12 MMP7 MTERF3 MYBPC1 NARF NKG7 NPY NPY1R NQO1 NR2F6 NTS OAS1 OGN PADI2 PARP6 PCP4 PGAM1 PKP1 PLAAT4 PLCE1 PLCXD1 POSTN PRAF2 PRKCQ
PROM1 PRPF40A PTGER3 PTN PTPN2 RAC2 RAMP1 RAP2A RASA1 RBPMS RELN RFNG RGS1 RGS4 RNMT ROCK1 RPS5 RTN2 RTN3 S100A2 S100A7 S100P SCPEP1 SCRG1 SELENOP
SEMA4C SERPINA3 SEZ6L2 SFN SFRP1 SFRP4 SLC1A3 SLC26A3 SLC2A3 SLC36A1 SLC37A4 SLC5A6 SLC6A14 SMARCD3 SMTN SNAP23 SNAP25 SOCS2 SORBS1 SPINK1 SPOP SPP1 SPRR1B SQLE STEAP3
STK26 SYT1 TBC1D12 TBC1D8 TCN1 TCTN1 TES TF TGFB1 TGFBR3 THBS1 TIAM1 TMT1A TRPM4 TSPYL5 TTR TXNRD1 UBE2A VSNL1 WASF3 WDR11 ZNF217 ZNF423
